Organism: Homo sapiens
Source: BioGRID ORCS
Library: Brunello (human) (CRISPRn, knockout, Cas9)
Format: Pool, phenotype screen
Genes scored: 19114
Analysis: MaGeCK
Hit criterion: Score.2 (p-Value) < 0.05
Study: Shifrut E (2018), PMID 30449619

Hits (618):
ELOB, CBLB, RASA2, SOCS1, CDKN1B, CD5, DGKZ, RNF7, TP53BP1, PKD1L1, LZTR1, BCL6, ADA2, GNA13, OTULINL, ARIH2, INSYN2B, ZNF783, ADORA2A, SYCP1, NMT1, ARHGAP5, ZNF784, TMEM222, MYCT1,
DNAJC2, DYRK1A, ARPC3, TTN, SOCS2, TNFAIP3, ARHGAP15, MEF2D, PIGG, GCGR, UQCR10, SPATA17, RPRD1B, HCCS, SLC22A4, BCL11B, LARP7, LONRF2, TEX22, BIRC6, TRIM72, GJB2, ICA1, GLRX, CYC1,
ACKR1, ZFR, TNS2, SPMIP2, STAR, HSPE1-MOB4, TCEAL6, SIGLEC12, ABCB1, AKAP4, DGKA, WDR25, SMUG1, IQCH, SETD3, CLDN24, CSMD2, NDUFV1, ULBP3, UBOX5, TMEM259, ZW10, TNK1, GABRA1, SDHAF1,
TANK, TBL1Y, LEPROTL1, ELOC, ATN1, PUM1, LZTS2, LDLR, METTL16, CLTB, OR1L6, AGO1, DTX3L, ABCE1, CLCN1, CXADR, MAP2K3, ROM1, SLC3A1, STAT6, SCML1, SLC7A4, TRIM68, UTRN, PHF20,
PDCL, CDK5R1, TRIO, C1orf198, ZNF160, BLCAP, CYB5D1, NHERF1, APC2, PCF11, MARCHF8, RLN3, CRISP1, RPS6KL1, SNX29, C17orf58, ANKHD1-EIF4EBP3, TBC1D20, FUT5, RBM28, PCBP2, PRR22, ATP6V1G2, ARSB, KIAA1191,
EFCAB12, EGR4, KCTD9, ZNF506, MRPL36, LAPTM5, ISCA1, UBA6, CIMAP1A, WWOX, KDF1, PLLP, GCDH, EIF5A2, CSMD1, GNAI2, EDC4, APH1A, OTUB1, ULK4, ASCL4, SYNRG, TBC1D10B, PER3, ANKAR,
IL36RN, CCDC7, E4F1, MUCL1, SAC3D1, FBXW4, HPX, PCNX3, DBX1, IDS, GIMAP7, CUL4A, RIT2, DEFB119, MRPL33, CNOT6L, POTEJ, LONRF3, PPP1R1A, GXYLT1, PIGY, CLEC4M, NFKBIE, PLAC4, TRIM50,
PDCL2, RHD, PTPRZ1, MTX3, OSR1, SPSB4, GP1BA, CYRIB, NUDT9, CPB1, TSTD2, CSN2, CFHR4, VPS37D, IL18R1, ITGA6, MATCAP2, ZNF253, DCDC1, COPS8, FGD6, CHST3, UCP2, GNG3, NFYB,
CELF2, SLAMF1, SH3BGRL, DKK2, MDM4, MIER1, SH2B3, ISM1, PAK6, RHPN1, CPA6, CXCL16, DNAJC5, BMP10, ACSM6, FMNL2, PROB1, STPG3, LRRC3, PCDHGA3, LRP8, ZDHHC16, LRPPRC, PIK3AP1, LRRC47,
LY6D, GATB, MRPS26, CDC6, BRD8, OR8D2, ITPRID1, BMX, SNAI1, PARP2, GLIS2, ZNF668, NOX1, KIF9, SLC22A31, OPTC, SELENOP, SPEF1, LILRA1, COL11A2, COG6, NEUROD6, HECA, TMEM168, NKIRAS2,
KRTAP4-8, AP3M2, CHRM4, UQCC3, CFAP52, SBNO2, DHRS2, TAS2R10, COXFA4, GALC, BRI3BP, TMEM68, SYDE1, KLHDC2, RBPMS, ARAP2, SLC23A2, NOTCH1, PGBD3, MIDEAS, BPIFB2, ACSL5, PTPN21, SP1, CYP11B2,
KIF22, LAP3, SYK, MRPL57, H4C12, ATP5ME, CDK10, MAN1A2, TPPP2, GIMD1, RASAL1, ZNF628, TMEM183A, NUP210, CELF3, GPR101, CCNA1, CRLS1, ADCY4, LIAT1, ADGRE5, MSI2, PCDHB7, MGMT, TNIP1,
CDH13, PNLIPRP2, SAMD5, PRCP, TEKTIP1, IQCC, EXOC5, CA11, DNAJC6, ATXN1, NKX2-6, EMC2, EXOC3L1, LAMC1, CCL28, ATXN3, IQSEC2, AIF1L, CBX8, CYP2C18, ZNF782, ORMDL1, TSC1, ISCA2, SLC2A11,
ACTN2, JAKMIP3, C2CD2, KLC4, ZNF146, BRK1, ZNF676, TMEM120B, TP53AIP1, APBA3, BTC, PPP6C, PLA2G4D, CDKN2AIP, MRPS17, RANBP6, EVI2A, MUC13, DHPS, NLRP7, SCN3A, GDPGP1, MAGEC2, ABCA6, CD70,
VANGL1, AZIN2, NHSL2, ACSL4, TMEM87B, KAZALD1, ABTB3, FAM89B, OSMR, ORM2, TMED8, GHSR, OR52R1, IL17F, C6, HOXD3, GTSF1, FAT2, YARS2, VDAC2, H2BW2, HBZ, LYRM2, H4C14, KLHL25,
GLT8D2, GSK3B, PCBD1, G6PC2, OR1L1, ZFYVE28, PRH1, EVX2, NAAA, MARK1, CCDC3, ARPC1B, SOX4, NPR1, GPRASP2, ADCY7, KLHL38, SC5D, NALF1, NUBPL, OR2G6, GREB1L, NDUFB4, NPTX1, DIAPH1,
LINC02801, RASSF2, PKM, CD58, TSC22D2, GNPTG, SPINK4, PPM1B, ADRA2A, NKX3-2, BCHE, NDUFS1, PIP4K2B, TRNP1, GNB2, CFAP184, PARP1, CSAG3, SLAMF6, DHRS12, PROZ, KCNG3, DAG1, TRARG1, MRGPRF,
ECSIT, KIR2DS4, DEPDC4, TYK2, OPN3, GSKIP, ARL5C, ANKRD49, TSBP1, OR2T3, ADAT1, CLBA1, CXXC5, PIP4K2C, GLRA1, ZBTB47, KRTAP2-2, KLHL27, CCNG1, IL22, OR5B12, BTBD2, GCSAM, FOXL1, IFNL1,
ATXN7, PCDHB16, CCDC12, TLR10, FAM163A, BOC, GJA3, PRODH, RBPJ, OR2J3, SETDB1, BSND, NAA16, DENND5B, NT5C3A, CAMKV, ST3GAL4, HSPA4L, TCIM, GLCCI1, NDUFS7, H2BC12, FBXO43, PTGFR, RFX7,
PNPLA5, WNT3A, OR6K6, YTHDF1, WNK3, OR2T2, OR2F2, BARX1, WDR13, MMP10, ZNF878, GTSE1, R3HCC1, GABRR3, ITM2A, TRIM23, SCN4A, ZNF572, OBSCN, SNAPC1, PPIAL4A, AKAP1, REPS2, ACOX3, C6orf52,
ATF6, UNCX, LENG9, MYO1H, SPG21, ATPAF1, KCNA2, BOD1L2, TMEM106B, ZP4, ADIPOR2, CHST5, HERC1, ZNF772, TIMM23B, ARCN1, CD52, NME3, SLC2A6, CLIP3, ATRX, PLEKHA7, GABRB1, SLC30A10, PAQR7,
STRA6, GTF2B, OR5D13, NFYA, SFT2D1, CBR4, PDK1, KLHL35, ATXN7L3, PLD2, NDUFA2, NAT2, EGR1, CERS4, GBA2, PRXL2A, PAPOLG, MUCL3, BORCS7, ICA1L, SLITRK1, DDX50, NDUFA5, HACE1, LTBP4,
OSBPL6, NDUFB11, ERMARD, TTC5, FAM229B, FUBP1, SRPK1, KCNJ9, SEZ6L2, CRYZL1, C6orf118, TMEM278, PSMC3IP, IKBIP, FBXL16, IMPACT, SYNGR1, CASC3, PITHD1, MFSD11, GRIPAP1, GADD45GIP1, ZGLP1, AQP11, HTR1F,
ARV1, DUS2, PI16, ZNF844, TM9SF2, RAD50, ATF4, UROS, ORMDL2, CFAP276, NAB2, ZNF627, PRSS23, AKIP1, ARPIN, ACP4, SPMIP3, TAFAZZIN, TUBA3C, RBAK, HOXA5, ERGIC3, PPDPFL, CFAP221, NF2,
LONP2, ARL13A, DYNC2LI1, SLAIN2, ENDOD1, CSPG4, SLC6A20, PRPF6, ITIH5, RAPSN, SGTA, NALCN, MISP3, MME, H3-3A, PTPN9, SLFNL1, C8orf44

Screen: Increased T cell resistance to immunosuppressive factor in CD8+ T s (primary-derived), CGS-21680 20.0 µM
in order to screen primary human T cells the authors introduce traceable sgRNA cassettes by lentivirus followed by electroporation with Cas9 protein, this technique is termed SLICE in their paper|authors use fluorescent dye (CFSE) to differentiate proliferating cells
Cells: CD8+ T s (primary-derived) (Regulatory T cell)
Setup: Drug Exposure, 4 Days, CGS-21680 20.0 µM
Phenotype: protein/peptide accumulation
